Organism: Homo sapiens
Source: Harmonizome dataset Carcinogenome Chemical Perturbation Carcinogenicity Signatures
Set type: small molecule perturbation
Association: gene-small molecule perturbation associations by differential expression of gene following small molecule perturbation
Measurement: gene expression by L1000 assay

Increased expression (13):
SYNE2, NR3C1, AMDHD2, CCDC92, CDCA4, C2CD2, CDKN1B, LGMN, MUC1, PRR7, EAPP, CEBPD, TRAF3

Decreased expression (20):
ITFG1 IARS2 YME1L1 MRPS2 ACOT9 FAIM CIAPIN1 THAP11 PPP1R26 SHROOM2 APOO DNAJA3 PHEX LHX2 ETFA GABRA1 ASB8 CEP70 CACNG3 CRAT

Gene list: CRCGN015_MCF10A.WT.HP_24H:A10
(e)-3h-indol-3-ylidenemethanol 101.84 um perturbation at 24 h in MCF10A.WT.HP (Carcinogenome)
